Organism: Rattus norvegicus
Source: Enrichr library DrugMatrix
Set type: genes differentially expressed in rat or human cells and tissues after a compound
Resource: https://ntp.niehs.nih.gov/drugmatrix/

Up-regulated or higher (270):
Trappc5, Chd7, Klf9, Paics, Gnao1, Npm1, Cldnd1, Abcc1, Tcf4, Ints13, Efr3a, Psmd4, Desi2, Papola, Tacr1, Galnt2, Stt3b, Spop, Ghdc, Hnrnpa1, Jmjd1c, Msi2, Top1, Ddx6, Ccng1,
Add3, Ppp4r3a, Ybx1, Cxxc5, Rasa1, Pdlim5, Scn4a, Ube2g1, Adora3, Banf1, Dapk1, Txlnb, Bcr, Ldb3, Stat3, Mrpl43, Use1, Cul5, Rps15, Glul, Map3k12, Maf, Bach1, Lrp6, Psma4,
PMF31, Myo9b, Usp2, Map1b, Zbtb7a, Baat, Gpatch8, Copz1, Vcan, Dcn, Pcmtd2, Pxmp4, Tmed9, Pgap6, Hipk2, Alcam, Tsn, Cavin1, Rab12, Hacd2, Wbp1l, Loxl2, Pum1, Fyttd1, Ednrb,
Rock2, Qki, Penk, Fth1, Kmt5a, Kdm5b, Gatad2a, Klf7, Rpl10a, Kcnk3, Sgcb, Clic2, Irf2bpl, Rab8b, Gapvd1, Abcc4, Bckdhb, Atp2b1, Rbsn, Cul3, Csde1, Etf1, Capn15, Zcchc7, Nlgn2,
Slc7a9, Nt5e, Cnot7, Enpp2, Rpp14, Eif3a, Prkar2a, Palm2akap2, Pgap2, Msl2, Eps8, Ddx24, Hspa5, Ube2b, Mterf4, Nsa2, Rxrg, Igfbp5, Erg, Hddc2, Pdpk1, Inpp4b, Depp1, Cisd2, Stx4,
Rai14, Glod5, S100a4, Cd36, Cdk19, Rbms3, Nfib, Pecr, Abi1, Rcor1, Zranb2, Cipc, Rtn4, Creg1, Sert1, Slc4a4, Cdc50a, Tor1aip1, Pabir1, Pts, Cd47, Ccnd2, Cpd, Ttn, Rnf166,
Mrpl45, Camk2g, Cdc42, Hip1, Abi3bp, Dnajb9, Il6st, Tsc22d4, Cacna2d1, Tob2, Klf6, Hccs, Rac1, P4ha1, Hectd1, Serpini2, Magt1, Hrg, Anp32a, Bmpr1a, Ppp3ca, Nptxr, Zdhhc20, Oxr1, Adprhl1,
Slc25a4, Rgs5, Tmem263, Adipor2, Faap24, Rpl39, Popdc2, Cox17, Rpl12, Plp1, Mrpl18, Dyrk2, Ccdc86, Sars1, Fbn1, Tnf, Chd4, Utrn, Dusp2, Isg20l1, Secisbp2l, Rhoa, Ahdc1, Plpp3, Lamp2,
Casq2, Klf4, Ppargc1a, Arhgef12, Pdk4, Mtdh, Wipf1, Utp3, Mxd4, Adamts1, Trio, Foxa3, Camk2n1, Vps51, Cdh13, Slk, Sppl2a, Kcna2, Lamp1, Cblb, Med1, Kmt2e, Mtmr9, Lman1, Gpr21,
Ccnt2, Tmed7, Yme1l1, Ctsl, Mrps5, Brd2, Chst10, Atrx, Gda, Rabl6, Wdfy1, Srrm2, Ehd4, Aoc3, Tsc22d2, Hmga2, Pcmtd1, Mef2a, Cpne3, Bmpr2, Daam1, Pdia3, Slc25a30, Jade1, Tpm2,
Dst, Ak3, Mpp1, Gsk3b, Mgat3, Txnip, Rpl23, Sertad2, Marcks, Inhbe, Acsl1, Scn7a, Ankra2, Fitm2, Wdr37, Dlgap4, Prkaa2, Rbm25l1, Mylk3, Cyp26b1

Down-regulated or lower (330):
Mrps23, Ndufb5, Mrps35, Scp2, Phb2, Wdr13, Dusp3, Tpt1, Scoc, Tfrc, Immt, Col4a1, Ca14, Rab11b, Rps8, Ndufa3, Bcap31, Slc16a1, Ndufs7, Serf2, Crat, Prdx1, Myl3, Acta2, Dnpep,
Mfge8, Hadhb, C1qbp, Afg3l2, Cpt2, Etfb, Rhot1, Dlat, Atp5f1d, Atp5po, Lmcd1, Pla2g5, Ppp2r1b, Degs1, Bckdk, Hacd1, Psmb7, Sub1, Smim7, Rps3a, Hhatl, Iqsec2, Echs1, Fam120a, Cox7a2l,
Selenof, Mrpl15, Cox7b, Gnb1, Tmem134, Mtus1, Xirp1, Ndufb8, Bola3, Sparcl1, Tmem50b, Trak2, Fech, Ckm, Mlip, Rpl10, Luc7l2, Atp5f1c, Cox14, Fundc1, Sod1, Kgd4, Tubb4b, Nap1l4, Fermt2,
Pcbp1, Pgk1, Gdi2, Smyd2, Ehd2, Dsp, Dram2, Hspe1, Arl8b, Psma1, Selenow, Stard7, Kiaa1191, Vegfa, Chpt1, Fabp4, Bri3, Slc2a4, Copa, Nek7, Ppif, Gypc, Shank3, Id3, Ivd,
Dhrs7c, Acta1, Vps29, Tns1, Macrod1, Tmem14c, Ldhal1, Eif5, Fh, Ndufa10l1, Zfand6, Ywhah, Rps6, Dnaja2, Slc25a3, Fmc1, Ndufs2, Dpagt1, Septin2, Slc12a7, Cavin2, Hsbp1, Rtl8a, Vegfb, Arf5,
Rbm39, Vdac3, Marchf6, Schip1, Maf1, Mrps14, Mcee, Ugp2, Ran, Selenop, Akt2, Hmgn1, Cox6a2, Pdlim3, Snw1, Arhgap21, Fhl2, Prpf6, Nrep, Hrc, Pkig, Ndufb10, Pcsk6, Mrps16, Anxa5,
Tcp11l2, Atp5mc1, Actn2, Srsf5, Atp5pb, Oxa1l, Tnni3k, Usp5, Ptpn11, Mims1, Tmem38a, Arid2, Hopx, Ndufb11, Mif, Tsc22d1, Pgam1, Apoo, Ciapin1, Mrpl28, Nme2, Sdcbp, Akr1b1, Plec, Calm3,
Cd74, Lrpprc, Kat2b, Coq7, Phpt1, Gpx3, Decr1, Fos, S100a1, Ndufa5, Acads, Cisd1, Sparc, Mrps33, Col6a1, Rraga, Idh3g, Rack1, Tpm1, C18h18orf32, Slc38a2, Cav1, Acaa2, Mmp15, Spink8,
Btbd1, Atp1b1, Tomm22, Rere, Habp4, Prdx2, Sccpdh, Tln1, Rcan2, Phldb1, Myh9, Acadvl, Dhrs11, Psme1, Samm50, Pln, Sh3bgr, Clu, Acot13, Hprt1, Trim28, Anapc5, Atp5f1a, Rps11, Pttg1ip,
Acadm, Mybpc3, Psmd12, Col6a3, Idh3a, Atp5mc2, Uqcrc2, Esd, Mrpl16, Eci3, Hspb6, Cuta, Plpp7, Pdk1, Agl, Grpel1, Acadl, Ctbp1, Ldhb, Uqcrh, Suclg1, Ppp1cb, Higd2a, Bsg, Sptbn1,
Sdhb, Tspan12, Nisch, Atp5mc3, Ptgr2, Btg2, Eif4a1, Ndufaf8, Vdac2, Sorbs1, Prph, Stmn1, LOC690109, Mrps9, LOC685548, Hadh, Coq10a, Ppa1, Alas1, Timm10, Araf, Cycs, Nudt4, Mtch2, Ucp2,
Sdhd, Tle5, Man1c1, Obscn, Ndufv2, Tagln2, Guk1, Lamtor1, Cs, Pole4, Mpc1, Cox8b, Micos10, Hk1, Adamtsl4, Cryab, Mdh2, Nexn, Myadm, Atp5mf, Cops9, Pxdn, Wdr83os, Lix1l, Sox18,
LOC100910973, Lamtor2, Tnni3, Hspb8, C20h6orf136, Tpm4, Ibsp, Dennd5a, Mrps24, Akr1a1, Slain2, Cpt1b, Coa5, Pxmp2, Ltbp4, Pde4dip, Hcfc1r1, Snx3, Auh, Raly, Tspan3, Rab11a, Mrfap1, Ldha, Babam2,
Rpl32, Nnt, Pkdcc, Ddit4l, Calm2

Set: Oxymetazoline-0.5 mg/kg in Water-Rat-Heart-3d
